BRD-K86472598_-666_ASC_24.0_h_10.0_um
Homo sapiens, Harmonizome dataset LINCS L1000 CMAP Signatures of Differentially Expressed Genes for Small Molecules

Set type: small molecule perturbation
Association: gene-small molecule associations by differential expression of gene following small molecule perturbation
Measurement: gene expression by L1000 assay

Increased expression (54):
- 1060P11.3
- ALDH1A3 (aldehyde dehydrogenase 1 family member A3)
- ANKRD10 (ankyrin repeat domain 10)
- AP1S2 (adaptor related protein complex 1 subunit sigma 2)
- ATF3 (activating transcription factor 3)
- ATP6V0B (ATPase H+ transporting V0 subunit b)
- BMP7 (bone morphogenetic protein 7)
- CD163 (CD163 molecule)
- CD58 (CD58 molecule)
- CLU (clusterin)
- CRYAB (crystallin alpha B)
- CXCL5 (C-X-C motif chemokine ligand 5)
- DKK1 (dickkopf Wnt signaling pathway inhibitor 1)
- DNAJB1 (DnaJ heat shock protein family (Hsp40) member B1)
- DNAJC6 (DnaJ heat shock protein family (Hsp40) member C6)
- DUSP1 (dual specificity phosphatase 1)
- EGR1 (early growth response 1)
- EIF5A (eukaryotic translation initiation factor 5A)
- FKBP14 (FKBP prolyl isomerase 14)
- FOS (Fos proto-oncogene, AP-1 transcription factor subunit)
- GAP43 (growth associated protein 43)
- GLA (galactosidase alpha)
- HMOX1 (heme oxygenase 1)
- HSPA1A (heat shock protein family A (Hsp70) member 1A)
- HSPA6 (heat shock protein family A (Hsp70) member 6)
- HSPH1 (heat shock protein family H (Hsp110) member 1)
- IGHM (immunoglobulin heavy constant mu)
- IL1B (interleukin 1 beta)
- IL1R2 (interleukin 1 receptor type 2)
- ISG20 (interferon stimulated exonuclease gene 20)
- JUN (Jun proto-oncogene, AP-1 transcription factor subunit)
- LYPD1 (LY6/PLAUR domain containing 1)
- MAGEA3 (MAGE family member A3)
- MAGEA6 (MAGE family member A6)
- MLLT11 (MLLT11 transcription factor 7 cofactor)
- MMP1 (matrix metallopeptidase 1)
- MMP10 (matrix metallopeptidase 10)
- PHLDA1 (pleckstrin homology like domain family A member 1)
- PI3 (peptidase inhibitor 3)
- PNP (purine nucleoside phosphorylase)
- PPBP (pro-platelet basic protein)
- PSMC2 (proteasome 26S subunit, ATPase 2)
- RAE1 (ribonucleic acid export 1)
- RALA (RAS like proto-oncogene A)
- RGS2 (regulator of G protein signaling 2)
- RPS11 (ribosomal protein S11)
- S100P (S100 calcium binding protein P)
- SAT1 (spermidine/spermine N1-acetyltransferase 1)
- SQSTM1 (sequestosome 1)
- SRPX (sushi repeat containing protein X-linked)
- SSX1 (SSX family member 1)
- TIMM22 (translocase of inner mitochondrial membrane 22)
- TWIST1 (twist family bHLH transcription factor 1)
- YWHAE (tyrosine 3-monooxygenase/tryptophan 5-monooxygenase activation protein epsilon)

Decreased expression (65):
IGFBP7, CCND2, PSAT1, DKK3, HLA-B, NEK2, TMEM47, PLEKHA5, PLSCR4, HMGN3, CPA3, SLC4A4, EPAS1, CKB, RPS6KA2, RARRES2, MUC16, CIT, CALM3, LTF, PRDX2, TACSTD2, MSLN, SPARC, SH3BGRL,
CDC42EP3, DCN, MSMB, AQP1, TIMELESS, FOXM1, TNS3, HOPX, CCNB2, PLSCR1, WFDC2, ITGBL1, DDAH1, TPSAB1, ADA2, NR2F1, RAC2, CCDC85B, LUM, IGF1, SCD, ICAM1, F3, FOLR1, IKBKB,
INAVA, ALOX5, HGSNAT, MPC2, TPSB2, SERPINB9, TNS1, CENPF, GRIA2, LIMCH1, C7, PPOX, CAV1, GREB1, NIBAN1
